PAK2 knockdown 96h HA1E
Homo sapiens, Enrichr library L1000 Kinase and GPCR Perturbations

Set type: genes differentially expressed after knockdown, knockout, mutation or overexpression of the named gene
Resource: https://clue.io/

Up-regulated or higher (300):
FLJ42627, TBX1, PIKFYVE, SLA, ZNF34, LRRC32, TPT1, SLC43A3, LOC646934, FAM149B1, ZNF783, RALGPS1, RAB40A, ZNF76, ZMYM1, FNDC11, SLC49A3, SCAI, NR5A1, NDUFAF7, DNAJC17, LOC257152, JAG2, TERT, FAM163A,
PAX3, SHCBP1L, CCDC85B, CYTIP, MTF1, MIPEP, CREM, TSR1, GOLGA1, COL19A1, CALM1, ITGB1, MYL10, GDNF, NUDT13, NUMA1, KLHL24, C22orf31, TNIP3, RND3, UFL1, MGAT5, SLC24A1, CUL7, SCN9A,
NABP1, PDE7B, GIPR, FAM76A, WIPI1, CTSZ, PWP2, ZNF688, PRLH, HSF4, TJAP1, MEGF8, CLDN11, WDR25, OLAH, L3MBTL1, SYNJ1, NEMP1, MILR1, KANK3, NRG2, VIM, LY6G6E, PERP, POU3F4,
LBX1, PDGFA, CHAF1A, SDHAP1, APOBR, TTLL5, HECA, MRPL57, GPR4, FUBP1, PGS1, NDUFA7, SLC7A6, SDHA, NELFE, LINC00472, NUP153, RALGDS, CYTH4, MFAP1, LILRB1, TRIM5, CFAP45, CUL9, ZNF426,
PPP1R3D, SIX2, SDC1, MAGEB3, RPS3A, ANKMY1, MKRN7P, MTFR1, COQ8A, RFX1, CARF, CCDC40, CREBZF, RALGAPB, TEX41, FYCO1, CLPX, MTMR1, CCNB1, CRACDL, SKIC3, UNC45A, ZKSCAN5, CBX8, SLC38A1,
OBP2A, LILRB2, ZBED4, RFXAP, DGCR6L, ATXN3, DIRAS3, SPA17, APAF1, SNRK, SIGLEC7, H4C7, RAPSN, ACACB, FAM224A, PXDN, RNF121, TTLL1, CD226, STX4, C5AR2, SMAD6, CEP295, OSER1, BRD1,
TSPAN2, CAPN5, ADO, CNTN2, KLHL12, OCLM, CEP131, DNAJC6, GPR161, CD68, SMAD5, SARS1, ARHGEF12, SCO2, DRD2, ST8SIA2, PCBP3, ZNF227, LAGE3, EML1, ZFTRAF1, PIK3R3, HNF4G, DCUN1D2, TEKT2,
CYRIB, NFKB2, FGF5, NAAA, TSSK1B, TCP10L, CCL24, EDN2, CASP10, TNS2, RGR, SOCS2, TLE6, CCDC68, ARHGAP12, PCCA, CASP9, CYB5R2, SQOR, TMEM53, HAGH, C2orf42, IGSF9B, IFNA2, LOC100131510,
CCDC57, SETBP1, RNASEL, MBTD1, UST, DOK1, AQR, KDM4C, CXXC4, NCOA3, ZC3H7B, TBX2, CCDC22, POLRMT, SLC28A1, DLG3, ACAN, IFNA6, CCDC70, RFTN1, ZNF440, ZC3H11A, TSKS, PRPF8, ANGPT1,
SLC10A3, ARMC9, ACTA2, SLCO1A2, RPS25, PEG10, GSG1, NRDE2, DCAKD, SPATA7, YARS1, STAT3, FPGT, CLIC2, MLN, GNB1L, ACADVL, MOSPD1, IL18BP, CHRNB4, MRPS10, N4BP1, DHX34, GPR31, PRIM2,
STAT5A, IRAK4, TMPRSS6, TAGLN, GNB5, FGF7, SEC24D, OR3A2, HOXB8, SH2D3C, PADI4, LAP3, MKNK2, FSCN2, TNFSF18, TMC7, USP15, FCAR, FOXD3, LZTFL1, DNAAF1, CCR1, ACTL7A, TNS4, ZNF208,
GSPT1, MSR1, PPM1A, HP1BP3, MIA2, GADD45GIP1, LHFPL6, BCAP29, CDK5R2, CNGB3, CCT8L2, COL4A3, PHKG1, PFN1, CHRNB3, INE1, ST14, SIGLEC8, C1orf35, PELO, NINJ1, PGAP1, MARCHF5, IREB2, EWSR1

Down-regulated or lower (300):
MNX1, PTER, XRCC1, IL21R, SPP2, NLRP1, NOC3L, FAABTP, CRYGA, OR1D2, HMGB1, ARL8B, DYNC1LI2, TPM2, IBA57, ZC3HAV1, ZSCAN16, ATP8B2, THAP3, RHOF, CARM1, PAWR, PSMD1, KMT5B, STUM,
SLC35C1, COPS6, PSMC4, CENPB, AAAS, PA2G4, RPS23, NOP14-AS1, CLSTN3, REEP2, OCM2, HLA-DRB6, WRNIP1, CCT5, ZNF552, VPS39, RNF208, SIX5, LIM2, WTAP, WDR83OS, TRIM10, NCAPH, CD177, GNAT2,
GDAP1L1, MRPS27, SMAD9, ZBTB39, RPL21, JRK, ENO1, IST1, SACK1E, NPY5R, BMPR1B, TUBA1A, CD5, EFNB1, RPL4, GTF2A2, SLC1A6, DDX23, HIVEP3, WIZ, OR1F1, PSEN2, ACP6, TRPM1, SCGB1D2,
ZCCHC10, ART1, ARHGAP15, SULT4A1, MYH13, CLPTM1, KLK14, H2BC15, ITGA6, MAST2, PLA2G3, KHDC1L, CLCF1, DCLRE1B, INVS, TBK1, ZYX, NR1I3, PRKCQ, CUTC, TPM1, CDC25C, RPL13A, CRX, CXCR1,
TTC4, TUB, ZNF587, KIF5A, ATG10, RNPEPL1, GRIN2C, SEMA4F, NFKBIB, KIAA0485, POMT2, KHDRBS1, HTR1B, LIMD2, SLC66A1, RABL3, RPLP2, TFDP1, NXN, GAGE1, MFF, PRPH, TLCD3A, TINF2, SIRT6,
TRAK2, RPS7, NPR2, CCDC92, ERBB3, RAB11FIP3, TACR1, SNRNP35, FMO6P, NOCT, RPS27A, SLC5A4, CASR, ALOXE3, EYA3, SCP2, CPNE6, KDM1A, GPATCH4, CBX7, KDM8, TXNL4A, NF2, ANKRD40, ZNF747,
FETUB, INTS6, POLG, PMPCB, NSD3, OR12D2, KRR1, PAK2, MTHFR, JAK3, DLK2, LINC01565, LARP1, SYNGR1, IGHG1, CAPNS1, PHLPP2, ZNF506, C13ORF41, LOC100507424, CSRP1, SRP72, CRTAM, GAL3ST1, GRM1,
LINC00312, CACNG4, PFDN1, WDR33, VDAC1, NCR2, LANCL2, KIR2DL1, NOVA2, GNAS, KIFC3, DCP1A, RABGGTA, SMARCC1, WDR4, CA5A, TRPM6, USP39, CLTA, TRBV10-2, METTL13, FAAP100, ERC2-IT1, KCNA6, DENND5B,
RPS18, ZSWIM1, BMP1, ANXA2, GRWD1, ZWINT, RPL6, VSX1, PPP1R2, RPS10, M6PR, LOC254896, FUT9, SYNGR2, RAN, TBC1D19, URGCP, RAPGEFL1, SLC12A7, BRMS1, POLR3F, HAUS5, DNASE2B, PNPLA3, MUS81,
DVL1, DIAPH1, ADCY10, RPS4X, MRM1, TBKBP1, RPL32, TREH, BTRC, DRAM1, GALNT7, AMIGO2, TBC1D29P, TMEM121, XRCC4, RPL9, KLRD1, SKA1, SUPT7L, CCNB1IP1, ARHGAP1, DDX43, GSTM2, TYW2, GABARAPL1,
SH3TC2, NOP2, ARL4D, MRTFA, TOP3A, IKZF2, GSDMD, PRRC1, GJA1, KCND1, ALDOAP2, ATXN7L1, RFPL3, MTHFS, CBL, FKBP1A, NHEJ1, CDKN2A-AS1, PAX9, TCP11L1, PTCD1, FAM66D, OSBPL11, GRK2, HOXC11,
SMYD5, FUZ, NFE2L1, ULBP1, SETD5, FOCAD, ARSL, HYAL4, MANBA, BTN2A3P, MTSS2, CALR, PES1, TIAL1, GABARAPL3, PKNOX2, TFEB, IFNA7, HNRNPUL1, ANXA2P3, RAMP2, NIN, TGFBRAP1, MST1L, DAG1
